Organism: Homo sapiens
Source: Harmonizome dataset NIBR DRUG-seq U2OS MoA Box Gene Expression Profiles
Set type: drug perturbation
Association: gene-drug perturbation associations by differential expression of gene following drug perturbation
Measurement: gene expression by RNA-seq

Increased expression (10):
- RPL18A (ribosomal protein L18a)
- GNAS (GNAS complex locus)
- RPL28 (ribosomal protein L28)
- PPP2R1A (protein phosphatase 2 scaffold subunit Aalpha)
- ZNF90 (zinc finger protein 90)
- TUBB (tubulin beta class I)
- MYL2 (myosin light chain 2)
- RNASEK (ribonuclease K)
- RRP9 (ribosomal RNA processing 9, U3 small nucleolar RNA binding protein)
- RPS18 (ribosomal protein S18)

Decreased expression (8):
- TUBA1B (tubulin alpha 1b)
- ANXA10 (annexin A10)
- DCUN1D5 (defective in cullin neddylation 1 domain containing 5)
- VIM (vimentin)
- JPT1 (Jupiter microtubule associated homolog 1)
- RPL30 (ribosomal protein L30)
- RPS10 (ribosomal protein S10)
- ANAPC11 (anaphase promoting complex subunit 11)

Gene set: AD-59-IN33_1uM
Dose=1uM, 1-[1-(4-fluorophenyl)-2,5-dimethyl-1H-pyrrol-3-yl]-2-(pyrrolidin-1-yl)ethan-1-one, Ubiquitin C-terminal Hydrolase 14 (USP14) Inhibitors targeting USP14 (Novartis, 675434)
Link: https://pubchem.ncbi.nlm.nih.gov/compound/675434
